Organism: Homo sapiens
Source: Harmonizome dataset Tahoe Therapeutics Tahoe 100M Perturbation Atlas
Set type: drug perturbation
Association: gene-drug perturbation associations by differential expression of gene following drug perturbation
Measurement: gene expression by RNA-seq

Increased expression (100):
- PTMA (prothymosin alpha)
- HSP90AB1 (heat shock protein 90 alpha family class B member 1)
- THBS1 (thrombospondin 1)
- TMSB4X (thymosin beta 4 X-linked)
- HSPD1 (heat shock protein family D (Hsp60) member 1)
- COL11A1 (collagen type XI alpha 1 chain)
- ERBB4 (erb-b2 receptor tyrosine kinase 4)
- VIM (vimentin)
- CALR (calreticulin)
- HSP90B1 (heat shock protein 90 beta family member 1)
- HNRNPU (heterogeneous nuclear ribonucleoprotein U)
- NPM1 (nucleophosmin 1)
- HNRNPA2B1 (heterogeneous nuclear ribonucleoprotein A2/B1)
- ARL6IP1 (ARL6 interacting reticulophagy regulator 1)
- DNAJC5 (DnaJ heat shock protein family (Hsp40) member C5)
- ACSL3 (acyl-CoA synthetase long chain family member 3)
- CDH6 (cadherin 6)
- CSDE1 (cold shock domain containing E1)
- RPS12 (ribosomal protein S12)
- AHNAK (AHNAK nucleoprotein)
- MYH9 (myosin heavy chain 9)
- PRKDC (protein kinase, DNA-activated, catalytic subunit)
- SET (SET nuclear proto-oncogene)
- RPS8 (ribosomal protein S8)
- MYL6 (myosin light chain 6)
- COL3A1 (collagen type III alpha 1 chain)
- MATR3 (matrin 3)
- HSP90AA1 (heat shock protein 90 alpha family class A member 1)
- YWHAE (tyrosine 3-monooxygenase/tryptophan 5-monooxygenase activation protein epsilon)
- ADGRV1 (adhesion G protein-coupled receptor V1)
- RPS3 (ribosomal protein S3)
- HNRNPH1 (heterogeneous nuclear ribonucleoprotein H1)
- ITGAV (integrin subunit alpha V)
- WSB1 (WD repeat and SOCS box containing 1)
- HNRNPR (heterogeneous nuclear ribonucleoprotein R)
- RPL4 (ribosomal protein L4)
- RAI1 (retinoic acid induced 1)
- FBL (fibrillarin rRNA 2'-O-methyltransferase)
- MKI67 (marker of proliferation Ki-67)
- UACA (uveal autoantigen with coiled-coil domains and ankyrin repeats)
- CKAP5 (cytoskeleton associated protein 5)
- RPS21 (ribosomal protein S21)
- AKAP12 (A-kinase anchoring protein 12)
- HNRNPDL (heterogeneous nuclear ribonucleoprotein D like)
- RPS27A (ribosomal protein S27a)
- CALU (calumenin)
- RPL19 (ribosomal protein L19)
- MYO10 (myosin X)
- RPL23 (ribosomal protein L23)
- GPHN (gephyrin)
- SRRM2 (serine/arginine repetitive matrix 2)
- FST (follistatin)
- TPM3 (tropomyosin 3)
- RPL7 (ribosomal protein L7)
- CAVIN1 (caveolae associated protein 1)
- EMP1 (epithelial membrane protein 1)
- RPL12 (ribosomal protein L12)
- RHEB (Ras homolog, mTORC1 binding)
- OGA (O-GlcNAcase)
- ANXA1 (annexin A1)
- MDK (midkine)
- NAP1L1 (nucleosome assembly protein 1 like 1)
- SF3B2 (splicing factor 3b subunit 2)
- RPL37 (ribosomal protein L37)
- XRCC6 (X-ray repair cross complementing 6)
- PPP4R1 (protein phosphatase 4 regulatory subunit 1)
- TPT1 (tumor protein, translationally-controlled 1)
- HMGB2 (high mobility group box 2)
- PDIA6 (protein disulfide isomerase family A member 6)
- BBX (BBX high mobility group box domain containing)
- TPR (translocated promoter region, nuclear basket protein)
- CANX (calnexin)
- ROBO1 (roundabout guidance receptor 1)
- BZW1 (basic leucine zipper and W2 domains 1)
- SYNCRIP (synaptotagmin binding cytoplasmic RNA interacting protein)
- PABPC1 (poly(A) binding protein cytoplasmic 1)
- GPC6 (glypican 6)
- HNRNPM (heterogeneous nuclear ribonucleoprotein M)
- RPLP2 (ribosomal protein lateral stalk subunit P2)
- LDHA (lactate dehydrogenase A)
- CENPF (centromere protein F)
- EIF3A (eukaryotic translation initiation factor 3 subunit A)
- HSPA5 (heat shock protein family A (Hsp70) member 5)
- USP53 (ubiquitin specific peptidase 53)
- SOX5 (SRY-box transcription factor 5)
- DYRK1A (dual specificity tyrosine phosphorylation regulated kinase 1A)
- STMN1 (stathmin 1)
- EEF1A1 (eukaryotic translation elongation factor 1 alpha 1)
- NACA (nascent polypeptide associated complex subunit alpha)
- IPO7 (importin 7)
- RPS6 (ribosomal protein S6)
- PGK1 (phosphoglycerate kinase 1)
- H1-4 (H1.4 linker histone, cluster member)
- PDCD5 (programmed cell death 5)
- EIF4G1 (eukaryotic translation initiation factor 4 gamma 1)
- KTN1 (kinectin 1)
- SUPT16H (SPT16 homolog, facilitates chromatin remodeling subunit)
- RPLP1 (ribosomal protein lateral stalk subunit P1)
- ERO1A (endoplasmic reticulum oxidoreductase 1 alpha)
- RPS16 (ribosomal protein S16)

Decreased expression (100):
CTNNA2, SPAG9, TSC22D2, NFKBIA, ANKRD33B, ADGRL2, SYT1, ZC3HAV1, FBXO11, SRP54, FNDC3A, BACH2, SEMA3C, HS3ST5, DIP2B, MAP4, NUP58, ZEB2, POTEF, POLR2A, JMJD1C, HDAC9, PGAP1, SMURF2, ZFAND3,
HNRNPC, KPNA2, UBXN7, COG6, RPS6KC1, LRRN3, NRG1, B4GALT5, GNB1, MAP3K2, IARS1, ATP5F1B, UBN2, RICTOR, SMYD3, FGF13, PFN1, EPHA5, RIGI, B2M, GPC4, ZNF292, LATS2, ARHGAP24, TAS2R14,
CITED2, PARD3B, ECT2, NBEAL1, WDR26, SEC31A, AUH, PKN2, PALS1, TGFB2, HIBCH, PPP3R1, HMGCS1, SASS6, SCFD1, FOXK1, SBNO1, PGPEP1L, ANKRD17, PDS5B, MAP2K4, ARHGEF4, SMG1, NFX1, RTN3,
CDH19, RBM33, PARD3, NCOA1, DAG1, CEP170, ELOVL5, MTHFD1L, CDH8, E2F3, CDK6, DCAF7, TAPBP, MECP2, SVIL, OSBPL9, OASL, ITGB1, PAK4, KMT2C, MARCHF7, RAB7A, WDR43, ARID1A, TXNRD1

Gene set: Rimonabant (Hydrochloride)_NCI-H661
Rimonabant (Hydrochloride) perturbation in NCI-H661 cell line (Tahoe Therapeutics)
